Organism: Mus musculus (genes given as human orthologs)
Source: ChEA3 benchmark signatures
Content: genes that go up after a single transcription factor is knocked out, knocked down or overexpressed (GEO study)

Genes (269):
ABCC5, ACTL6A, ADSS2, AHCY, ANLN, ANP32B, AP3B1, APOC1, ARF5, ASNS, ATF1, ATP5F1C, ATP5IF1, ATP5PO, AZIN1, BAZ2A, BCAT1, BRCA2, BTF3, CALM2, CCNB2, CCT3, CD164, CD9, CDC5L,
CDK1, CDK4, CHCHD10, CHUK, CISD1, CKS2, CLK1, CLNS1A, CNBP, COPS3, COX5B, COX6C, CRLF3, CSNK1A1, CST3, DAP3, DDIT4, DDX3X, DDX5, DHRSX, DHX36, DHX40, DNPH1, DPPA2, DTL,
ECT2, EED, EFNA3, EIF1AX, EIF2A, EIF2S1, EIF3A, EIF3C, EIF3L, EIF4A2, EPN1, ETFA, FABP3, FBXO15, FGD1, FN1, G3BP2, GARS1, GDF3, GH1, GJB3, GLO1, GNAI3, GNL3, GPS1,
GPX4, GSTA4, GTPBP4, H2AX, H2AZ1, H3-3B, HAX1, HELLS, HIBADH, HIF1A, HINT1, HMBS, HMGB1, HNRNPD, HNRNPH1, HNRNPK, HSD17B10, HSPA8, HSPA9, HTT, HYPK, IARS1, IGF2BP2, IMPDH2, KAT2B,
KDM3B, KIF22, KLF2, KLF4, KPNA2, KRTAP3-1, LARS1, LDHB, LSM3, LSM4, LY75, MARCHF5, MARS1, MCM4, MORF4L1, MORF4L2, MPP1, MPP7, MRPL13, MRPL2, MRPS10, MRPS14, MSH2, MT1A, MT2A,
MT3, NACA, NAP1L1, NAPSA, NASP, NCKAP1, NDUFA2, NDUFA5, NDUFB11, NDUFB8, NDUFB9, NDUFC1, NDUFV2, NID2, NIPSNAP2, NOMO1, NONO, NOP10, NR0B1, NSA2, NUCLEOLIN, OGFR, OGT, PABPC1, PARP1,
PCBP2, PCNA, PDCD5, PDHA1, PDHB, PGRMC1, PHLDA2, PNRC2, POLR2E, POLR2K, PPDPF, PRC1, PRDX1, PRPS1, PSAT1, PSMA2, PSMB1, PSMB5, PSMB6, PSMC2, PSMC6, PSMD4, PSPC1, PSPH, PTMA,
PTP4A1, PTTG1, QARS, RAB5A, RAB9A, RACK1, RAN, RBBP4, RBBP7, RDX, RNF26, RPL10, RPL10A, RPL14, RPL21, RPL23A, RPL27A, RPL3, RPL37, RPL7, RPL7A, RPL8, RPS11, RPS12, RPS15A,
RPS27A, RPS4X, RPS4XP3, RPS6, RPS7, RRS1, SAMD10, SDHB, SEC16A, SEM1, SGK1, SIN3A, SINHCAF, SKP1, SLC22A12, SLC25A5, SLC29A1, SLC7A3, SMAD7, SMC2, SMC4, SMS, SNRPC, SNRPD2, SNRPE,
SOX2, SPAG7, SPP1, SRSF2, SRSF5, STMN1, STOML2, SVIL, TARS1, TCEA1, TCL1A, TDP2, TFCP2L1, TGIF1, THUMPD3, TIMELESS, TIMM13, TIMM23, TIPIN, TM7SF3, TOMM5, TPT1, TRH, TRIM13, TRIM28,
TRIM59, TUBA1B, U2AF1, UBA2, UBA3, UBC, UCK2, UHRF1, UQCRH, USP48, UTP3, UTP4, VBP1, VPS35, WDR82, XPO1, YES1, YIPF4, ZFP42

Experiment: SRF MUT MOUSE GSE1948 CREEDSID GENE 1395 UP
